Organism: Mus musculus
Source: Enrichr library RNAseq Automatic GEO Signatures Mouse
Set type: genes differentially expressed between conditions of a GEO RNA-seq study

Up-regulated or higher (249):
4930447C04Rik, 6430548M08Rik, Abat, Abra, Acsl6, Adamts20, Adamts1, Adamts8, Adamtsl5, Adcy1, Adora1, Aen, Ahnak2, Aldh1a1, Alx1, Alx4, Amot, Angptl7, Ankrd1, Ankrd23, Ano3, Ano5, Ass1, Atp2b2, Bin1,
Cacna1g, Cacna2d2, Camk2a, Camk2b, Ccbe1, Ccdc136, Ccdc80, Ccdc92, Ccdc9b, Ccnd2, Cd24a, Cds1, Cela1, Cilp, Ckb, Clu, Cntn2, Col12a1, Col4a3, Col8a1, Cox19, Cplx3, Cpxm2, Cyfip2, Cyp2b10,
Ddah1, Cit, Dlx5, Dmrt2, Dnah5, Dpf1, Eef1a1, Emx2, En1, Enpep, Eomes, Erc2, F11r, Fam124a, Fgf5, Fhl1, Fmn1, Fras1, Fstl4, Gask1b, Gcnt1, Gfra1, GM10040, GM10717, GM10718,
GM10719, GM10800, GM10801, Gm21083, Gm21190, Gm6089, Gm6563, GM9864, Gnai1, Gnao1, Golm2, Gpnmb, Gpx3, Grem1, Gria3, Grin2c, Gsg1l, Gvin1, Gyg1, H2-T10, Hcn1, Hebp2, Hoxa13, Hoxc10, Hoxc6,
Hoxd10, Hoxd13, Dap, Igf2bp1, Igf2bp3, Igfbp5, Igfn1, Ighg2c, Ildr2, Inhba, Irs2, Isl1, Itga9, Kcne1, Kif1a, Kif26b, Klhdc7a, Klre1, Krt18, Lbx1, Lpar3, Lrp8, Lrrc17, Map1a, Masp1,
Mr1, Mybpc2, Myh1, Myh10, Myl9, Mylk2, Ncam1, Ndn, Ndnf, Nefl, Nefm, Net1, Ninl, Nlrc3, Arc, Nppa, Npr3, Npy4r, Nr4a3, Nt5e, Nuak1, Osbpl6, Otulin, P3h2, Pakap,
Pcolce2, Pdk3, Peg3, Phlda1, Phlda3, Plagl1, Plxdc2, Pmepa1, Podn, Postn, Pou4f1, Ppm1e, Ppp1r1b, Prkag2, Prkag3, Prkcz, Prnp, Prps2, Prss23, Psca, Ptk2b, Ptpn13, Ptprd, Rasl11b, Rbm3-ps,
Rgs12, Rgs6, Rhou, Rims2, Rnf157, Rorb, RP24-152F23.5, Rpl3-ps1, Rps18-ps5, Rras2, Rtn4, Rxfp1, Ryr3, Scn4b, Scrn1, Sdc4, Sema3c, Septin6, Sfrp2, Shisa3, Shisa4, Shroom3, Six1, Skap2, Slc16a7,
Slc17a7, Slc22a1, Slc24a4, Slc35f1, Slc9a3, Slit2, Slit3, Snap91, Sntb1, Sod3, Sorl1, St3gal5, Sulf2, Sult4a1, Syn2, Synm, Synpo2l, Sytl2, Tbc1d1, Tbx15, Tchhl1, Tdrp, Tenm3, Tenm4, Tent5b,
Tex261, Tgfb2, Tgfb3, Thbs2, Thbs4, Thsd4, Timp2, Tmem176a, Tmem176b, Tmsb15b1, Tnni1, Tnnt1, Trnp1, Uchl1, Ush1c, Vax1, Vcan, Vgll2, Wnk3, Zdbf2, Zdhhc2, Zfhx4, Zfp52, Zic3

Down-regulated or lower (250):
2310061I04Rik, A530016L24Rik, Aasdhppt, Abcb1a, Abhd18, Ablim1, Acaa2, Acadm, Acadvl, Aco2, Acot2, Acss1, Actc1, Adamts7, Adk, Adra1a, Agtpbp1, Ak3, Ak4, Aldh6a1, Amy1, Arhgap20, Armc2, Armh4, Art1,
As3mt, Asb11, Asb14, Asb15, Asnsd1, Atp5f1c, Atp5po, Bckdha, Bnip3, Btnl9, C1qtnf9, Ca14, Ca4, Cav1, Cavin2, Cd38, Chac2, Chchd3, Clec1a, Clpp, Clpx, Cmbl, Cmtm8, Cmya5, Cngb3,
Cnot6l, Cobll1, Coq10a, Coq9, Cpeb3, Cs, Ctnna3, Cwc22, Cwc22rt1, Cwc22rt2, Cwc22rt4, Cwc22rt5, Cwc22rt6, Cwc22rt7, Cyp4b1, Dach1, Decr1, Dgat2, Dhdh, Dmd, Dnah8, Dnajc28, Gpt, Dusp18, Dut,
Ech1, Echs1, Eci1, Eed, Egflam, Ephx2, Erdr1x, Ermard, Etfa, Etfb, Etfdh, Faf1, Fbp2, Fbxo31, Fdft1, Fhl2, Fitm2, Fkbp4, Fmo1, Fndc5, Gbp5, Gbp7, Gbp9, Gca, Gm10222,
Gm10259, Gm13772, Gm14403, Gm14633, Gm28437, Gm28439, Gm28557, Gm31663, Gm6055, Gm7336, Gm8116, Gm9794, Gna12, Gnpat, Got1, Gpr157, Gpr22, Gpt2, Grb14, Grm1, Gstz1, H2-T23, Hadh, Hdlbp, Herpud1,
Hibadh, Hnmt, Hopx, Idh2, Ifi203, Ifi203-ps, Il10rb, Intu, Irf2bp2, Itga1, Kbtbd12, Kcnd2, Kcnj3, Kcnj8, Kcnv2, Kitl, Kiz, Klhdc1, Klhl23, Klhl24, Klhl31, Lpin1, Lsm7, Macrod1, Magi2,
Magix, Mcur1, Mgll, Mid1ip1, Mims1, Mlf1, Mme, Mndal, Mpc1, Mpc2, Mrpl28, Mrpl55, Mtrnr2l7, Mttp, Mylip, Myo1b, Nadk2, Nampt, Ndufs7, Ndufv3, Nfkbia, Npffr1, Nt5c3, Ogdhl, Ogn,
Pcp4l1, Pde4c, Pdk4, Pfkfb1, Phyh, Phyhd1, Pkd2l2, Pkia, Plin3, Plin5, Pnpla2, Ppargc1a, Ppil1, Ppip5k2, Psme1, Psme4, Ralgapa2, Rapgef4, Retsat, Rhbdl3, Rhob, Rnaset2a, Zfp36, RP23-234F23.1, Rpl3l,
Rps13, Rps2, Rxrg, Samd9l, Cd36, Sesn1, Sgk1, Sgo2a, Sh3glb1, Slc22a3, Slc25a13, Slc25a34, Slc38a3, Slc60a2-ps2, Slc7a1, Slf1, Smco1, Sp100, Spryd7, St8sia4, Stard7, Stard8, Stk39, Strit1, Sucla2,
Tango2, Tcaim, Tcea3, Tecr, Tesc, Tfdp2, Tfpi, Tgtp1, Tmem143, Tmem82, Tmlhe, Tnfaip8, Trarg1, Trim7, Trip10, Trpc3, Tspan13, Ttll1, Ung, Uqcrc1, Vldlr, Wnk2, Ybx2, Zfp366, Zfp985

Gene set: Eed Orchestration Hdacs H3K27Me3-Independent GSE73771 1
Study: GSE73771
